# PIK3CA knockdown 96h HEPG2

Organism: Homo sapiens
Source: Enrichr library L1000 Kinase and GPCR Perturbations
Set type: genes differentially expressed after knockdown, knockout, mutation or overexpression of the named gene
Resource: https://clue.io/

Up-regulated or higher (300):
SPAM1, RBPJL, SNCA, MKRN7P, BTRC, ATN1, HR, H2AC15, LZTS1, SLC22A6, WIZ, RALYL, DGCR8, TBX5, CACNA1C, CBX8, RPS6KA6, DRC3, DLGAP2, EXOSC1, DMPK, SLC25A30, RARG, ULBP1, KANK3,
CHRNB3, CHD5, LARGE1, PIAS2, EXTL3, ATP2B3, PRKD1, LOC100129648, SLC11A2, DNAI1, GRIN2A, H2BC11, STRN4, OR5I1, PRDM16, DNAH3, TRMT2A, DNAH9, HTR4, VCPIP1, ASB1, RHO, KCNV1, SRF, RBM12B-AS1,
KIF17, CYP2U1, TACR1, RAB4B, GRM2, TNR, ZER1, KCNJ5, CAMK2A, TTC21B, OR2B6, NCLN, SIK2, MINDY2, SMPD1, PIGL, LRRC37BP1, CYSLTR1, MARK2, E2F4, SLC6A9, MTNR1B, KCNJ4, ZNF75D, FBXL18,
RNF185, MOGAT2, CEP164, KCTD13, MAPK8IP3, ARK2N, SIRT5, EFR3B, SPATA6L, DLG2, ADAMTS12, ATG4A, DTX3, MSRA, PRDM10, PKD1L1-AS1, FAM182A, ZNF768, MXD3, ADGRV1, LETM1, NFKBIL1, ZBTB7A, RNF208, PKD2L2,
NEU3, TOMM40, TUBA8, ERF, LOC100131510, MADD, DPY19L1P1, MMP24, MSL3, SCAND2P, MED25, PMCHL1, ZNF234, ELAC2, PDE1B, CFTR, TBX6, GUCY1A2, DNAAF8, SYN3, ZBTB40, TRMT61A, TNK2, ZIM2, GPR45,
GLP1R, AKAP5, SIX5, CIITA, ARHGEF4, SPIN2A, NPC1, ARHGAP35, LZTR1, ATP6V0A1, PHF24, LOC730227, MTF1, DRD2, KALRN, RBP3, GABRA4, YWHAH-AS1, GAD2, CFAP46, LOC100130741, KLF8, DMWD, GLI3, MIER2,
OR7E156P, ZSCAN32, GRAP, ZNF550, NPRL3, PRKACA, TP53AIP1, RBM6, BRD7P3, MTMR3, HECW1, CDK13, CHRNA10, ADRB3, SP1, PRKCG, MAK, RTEL1, CABP2, EYA3, IL5RA, CEP135, ASMT, POU3F1, DLK2,
GJA8, CACNG2, ZNF614, TRPV5, WDR7, PBOV1, LOC100130331, MRPS18C, TAS2R7, KNOP1, MAPRE3, SAMD4B, TCF20, TAF4B, ST8SIA5, WNT8B, AVPR1B, TLL2, CELF1, ADGRE3, OGFR, PARD6A, SYT5, CEP41, SIPA1L3,
RPGR, CTIF, ZBTB7B, CLDN9, GSK3A, ANKMY1, CCDC33, TRAP1, MCM3AP, HCRT, GDNF, LIMK1, IL17A, DCLK2, PRX, LRRK1, PVT1, ZNF484, CAMKV, LRP1, GRIN2B, RANBP3, ZNF74, CDKL1, ZNF787,
IGSF9B, KCNIP2, CASKIN2, GEMIN8, INSRR, MTUS2, URB1, CAPN10, CCL2, HCN4, CPTP, ARHGAP1, AOC4P, EPS15L1, OR2B2, PRKAR1B, PPEF2, ARHGEF15, RMND5B, DGCR2, XRCC3, ADGB, MTHFSD, ATXN8OS, LOC441601,
KRT8, CCKAR, KCNA10, TNNI3K, NECTIN1, TNPO2, TBXA2R, SLC9A7, ZNF132, VDR, USP49, ASIC2, SLC19A4P, SCN2B, ATF6B, SMARCD1, HCFC1, SLC25A22, ELK4, SQSTM1, RIMS2, HTR2C, DCC, GNAT3, PAX1,
GPR137, ZBTB22, CFAP410, HUNK, FGF21, C2CD2L, GDAP2, FKBP8, MC5R, NCDN, EXTL1, MAPK9, HERC4, MTNR1A, EPHA5, SLC39A9, CNNM1, IL25, TBR1, NCOR1, EPM2A, SNX13, C3orf36, MBL1P, SYMPK

Down-regulated or lower (300):
SGPL1 OSM PIK3R4 NOCT SDF2 KHDC4 CCIN DENR LINC01711 ODR4 WIPF1 SLC12A4 NAGLU TEX13A SNX11 COPB2 THUMPD2 PTPN22 KTN1 CPEB3 MOB1A MAPRE1 UCN LAMP1 RPS27
POU3F3 MYL12A XPNPEP1 TRMO RPL27 CASQ1 PCM1 ANKRD27 TEP1 CYLC2 NEU2 TTC4 TMCO1 PHC3 DHX8 SMIM14 NGDN PCDHGA8 NRG2 ARL1 SAP30L LHX5 ZDHHC6 PEX13 RPS10
SBNO1 HGC6.3 SHH VPS53 NKX2-8 RAB1A TRDMT1 C2orf42 DROSHA CTNNBL1 MAL STAMBP FKBPL ZNF335 LUC7L2 PTTG3P HAND2 RPL31 RRP1B KIR2DL1 EEF1A1 CLSTN1 DYM SLCO5A1 GNL3L
NDUFB3 STMN1 PIK3CG PCDHA2 HFE PMF1 NSL1 RPS12 PTPN12 SLC49A3 BRAP OR11A1 WASHC3 F2RL3 PHF3 TIAL1 KPNA1 GGTLC2 TTC31 ADPRH EXOG RPL32 RARA KLRC4 ZNF254
DHX58 MON2 HNRNPD SRSF1 IDH1 ATP1B4 ATG12 SACK1E SCP2 GAPDH KCNH1 RPL37 MATR3 ARHGAP10 WDR55 FBXW4P1 EXOSC2 CPS1-IT1 XPA IFI35 OR10J1 CRNKL1 BLMH PGRMC1 UBE2K
MNAT1 ANGPT4 RAB40AL UBOX5 KNL1 DTNB HOXC5 ANXA7 DDX46 ATF6 KCNAB3 FAM106A SLC16A3 MCM6 CUL2 RRP15 RAD23B PSMB5 TRADD SURF1 PSME1 AKAP4 ADAMTSL4 ALMS1 PTGER1
SGF29 FBXO5 ZNF638 SNRNP27 DUS4L LRCH3 DDAH2 KRT19P2 PKDREJ OCEL1 ELOC LOC729164 HSPB2 SNX6 PRKAB1 CLP1 WNT16 SRSF3 ITGAE MCMBP TRA2B RPL7A RPL7 KLHL20 UFSP2
RGS11 ST8SIA2 SUMO4 ZNF460 SLC35F5 SAP130 MRPS14 RPL30 DRD4 GPN3 OR7A17 SPAG7 EXOSC9 TADA2A APAF1 STMN4 SPDEF GPR157 LOC440792 BLVRA STK4 MAT2A LOC100131532 SAR1A TBCE
SRSF2 PSMG2 ETV3 KIAA0087 ATP5MC2 KIR2DL3 FTL SENP5 RBMS2 S100A4 INPP5J TMEM39A TMCO6 MED18 JAK3 ADARB2 RPL12 L3MBTL1 ZNF839 LCAT RAB8B KIN AP4S1 ZNF205-AS1 SMARCAL1
TBL1Y CRTAP FKBP15 HNRNPDL GGNBP2 SMNDC1 ATP4A MYF6 MRPL19 TEX15 RAB14 ATG3 RPLP0 YY1AP1 SPTLC2 PCGF1 RPS18 FXR1 CRCP FAM149B1 SUMO1 AZGP1P1 FUBP3 TEFM MAPK1IP1L
NTSR1 PRRG2 TRGV5 SIRT4 HEXIM1 NMT1 L2HGDH NUP205 PEX12 GTF2E1 BTBD7 ATF7IP PRCC ZNF613 SKP1 NCAPH2 MR1 IFT25 LOC441204 NUP133 DYNC2LI1 ARPIN NUP155 HEATR3 RPS15
CCDC40 ABRAXAS2 NUCB2 RPS19 OASL PCBP3 RSRC2 CACNA1F TLE3 SARDH RPS13 DCAKD CDK17 SUMO2 MRPS11 CACNA1B RPS15A GLRA1 RPL41 PDCL CRX NUP54 CHRNB1 UBE3C EFCAB11
